Organism: Homo sapiens
Source: Harmonizome dataset NIBR DRUG-seq U2OS MoA Box Gene Expression Profiles
Set type: drug perturbation
Association: gene-drug perturbation associations by differential expression of gene following drug perturbation
Measurement: gene expression by RNA-seq

Increased expression (7):
- BUD31 (BUD31 spliceosome associated protein)
- PPDPF (pancreatic progenitor cell differentiation and proliferation factor)
- RPS28 (ribosomal protein S28)
- DCXR (dicarbonyl and L-xylulose reductase)
- ACTR1A (actin related protein 1A)
- GAPDH (glyceraldehyde-3-phosphate dehydrogenase)
- MRPS11 (mitochondrial ribosomal protein S11)

Decreased expression (10):
FNBP4, UBALD1, KIF9, USP25, SIRAL2, SUMO2, ALDH2, INPP5K, HNRNPDL, PSTPIP2

Set: AF-23-RM26_0.1uM
Dose=0.1uM, 2-[(1-Oxido-4-pyridyl)methyl]amino-N-[3-(trifluoromethyl)phenyl]benzamide, Angiogenesis Inhibitors;VEGFR Inhibitors targeting KDR (Novartis, 22057734)
Link: https://pubchem.ncbi.nlm.nih.gov/compound/22057734
